Organism: Homo sapiens
Source: PTMsigDB
Category: sites that change under a drug in P100 assays

Proteins with sites that go up (102):
- SPTBN1 (spectrin beta, non-erythrocytic 1): S2102 up
- RPRD2 (regulation of nuclear pre-mRNA domain containing 2): S923 up
- EHMT2 (euchromatic histone lysine methyltransferase 2): S197 up
- CARMIL2 (capping protein regulator and myosin 1 linker 2): S1381 up
- CEP170B (centrosomal protein 170B): S1114 up
- HNRNPLL (heterogeneous nuclear ribonucleoprotein L like): S68 up
- PWP1 (PWP1 homolog, endonuclein): S50 up
- TCOF1 (treacle ribosome biogenesis factor 1): S1350 up
- DSTN (destrin, actin depolymerizing factor): S3 up
- PLEC (plectin): S21 up
- GIPC1 (GIPC PDZ domain containing family member 1): S232 up
- VGF (VGF nerve growth factor inducible): S420 up
- CNOT12 (CCR4-NOT transcription complex subunit 12): S1652 up
- FDX1 (ferredoxin 1): S63 up
- BBX (BBX high mobility group box domain containing): S243 up
- RALBP1 (ralA binding protein 1): S645 up
- TP53BP1 (tumor protein p53 binding protein 1): S1094 up
- CCNE2 (cyclin E2): S21 up
- PPIG (peptidylprolyl isomerase G): S687 up
- RPS6KA4 (ribosomal protein S6 kinase A4): S745 up
- CCNL1 (cyclin L1): S374 up
- SRRM1 (serine and arginine repetitive matrix 1): S450 up
- PLEKHO2 (pleckstrin homology domain containing O2): S390 up
- PPFIBP1 (PPFIB scaffold protein 1): S37 up
- HCFC1 (host cell factor C1): S666 up
- NOL9 (nucleolar protein 9): S487 up
- RBM26 (RNA binding motif protein 26): S127 up
- PPHLN1 (periphilin 1): S205 up
- HP1BP3 (heterochromatin protein 1 binding protein 3): T51 up
- CTPS1 (CTP synthase 1): S562 up
- RBMX (RNA binding motif protein X-linked): S261 up
- TRIM33 (tripartite motif containing 33): S862 up
- MED26 (mediator complex subunit 26): S535 up
- CD2AP (CD2 associated protein): S510 up
- NAP1L1 (nucleosome assembly protein 1 like 1): S69 up
- EDC4 (enhancer of mRNA decapping 4): S729 up
- GOLGA4 (golgin A4): S71 up
- TRAF1 (TNF receptor associated factor 1): S66 up
- MTA1 (metastasis associated 1): T564 up
- ATXN2L (ataxin 2 like): S339 up
- LDB1 (LIM domain binding 1): S302 up
- PJA2 (praja ring finger ubiquitin ligase 2): S309 up
- CLIP1 (CAP-Gly domain containing linker protein 1): S204 up
- ZNF622 (zinc finger protein 622): S143 up
- PTGES3 (prostaglandin E synthase 3): S113 up
- WRNIP1 (WRN helicase interacting protein 1): S65 up
- SLC4A1AP (solute carrier family 4 member 1 adaptor protein): S82 up
- TLE1 (TLE family member 1, transcriptional corepressor): S286 up
- H1-10 (H1.10 linker histone): S31 up
- PNISR (PNN interacting serine and arginine rich protein): S211 up
- USP24 (ubiquitin specific peptidase 24): S1299 up
- CDCA3 (cell division cycle associated 3): S68 up
- RRP36 (ribosomal RNA processing 36): S73 up
- Q16637: T69 up
- PRP4K (pre-mRNA processing factor kinase PRP4K): S354 up; Y849 up
- HJURP (Holliday junction recognition protein): S412 up
- TNIP1 (TNFAIP3 interacting protein 1): S403 up
- NFRKB (nuclear factor related to kappaB binding protein): S298 up
- ITGB4 (integrin subunit beta 4): S1474 up
- RGPD3 (RANBP2 like and GRIP domain containing 3): S789 up
- DPYSL3 (dihydropyrimidinase like 3): T509 up
- XRCC1 (X-ray repair cross complementing 1): S241 up
- KRR1 (KRR1 small subunit processome component): S3 up
- EIF4G2 (eukaryotic translation initiation factor 4 gamma 2): T508 up
- FBL (fibrillarin rRNA 2'-O-methyltransferase): S124 up
- MEPCE (methylphosphate capping enzyme): S60 up
- ASAP3 (ArfGAP with SH3 domain, ankyrin repeat and PH domain 3): S286 up
- BAZ2A (bromodomain adjacent to zinc finger domain 2A): S1397 up
- MAP1S (microtubule associated protein 1S): S731 up
- RPS18 (ribosomal protein S18): S2 up
- TJAP1 (tight junction associated protein 1): S531 up
- MAP4 (microtubule associated protein 4): S787 up
- MYO18B (myosin XVIIIB): S2495 up
- SAFB2 (scaffold attachment factor B2): S444 up
- PKP2 (plakophilin 2): S197 up
- OCIAD1 (OCIA domain containing 1): S123 up
- SETD2 (SET domain containing 2, histone lysine methyltransferase): S624 up
- CDC20 (cell division cycle 20): T70 up
- EDC3 (enhancer of mRNA decapping 3): S161 up
- IGF2R (insulin like growth factor 2 receptor): S2409 up; S2484 up
- MAP7D1 (MAP7 domain containing 1): S399 up
- TRAFD1 (TRAF-type zinc finger domain containing 1): S327 up
- YTHDC1 (YTH N6-methyladenosine RNA binding protein C1): S424 up
- RBM20 (RNA binding motif protein 20): S679 up
- STK10 (serine/threonine kinase 10): T952 up
- FRMD6 (FERM domain containing 6): S542 up
- AFDN (afadin, adherens junction formation factor): S1107 up
- ZC3H18 (zinc finger CCCH-type containing 18): S487 up
- UBAP2 (ubiquitin associated protein 2): S473 up
- SIK2 (salt inducible kinase 2): S587 up
- GON4L (gon-4 like): S1255 up
- BAIAP2L1 (BAR/IMD domain containing adaptor protein 2 like 1): S414 up
- FOXN3 (forkhead box N3): S448 up
- MSANTD3 (Myb/SANT DNA binding domain containing 3): S98 up
- NOP58 (NOP58 ribonucleoprotein): S514 up
- RIPOR1 (RHO family interacting cell polarization regulator 1): S401 up
- NHSL3 (NHS like 3): S959 up
- KHDRBS1 (KH RNA binding domain containing, signal transduction associated 1): T33 up
- CDR2L (cerebellar degeneration related protein 2 like): T154 up
- TRIM24 (tripartite motif containing 24): S811 up
- RANBP2 (RAN binding protein 2): S788 up
- TACC2 (transforming acidic coiled-coil containing protein 2): S2226 up

Proteins with sites that go down (62):
- DSN1 (DSN1 component of MIS12 kinetochore complex): S58 down
- SERBP1 (SERPINE1 mRNA binding protein 1): S234 down
- THOC2 (THO complex subunit 2): S1417 down
- RRP15 (ribosomal RNA processing 15 homolog): T104 down
- IQGAP3 (IQ motif containing GTPase activating protein 3): S1424 down
- AKIRIN2 (akirin 2): S21 down
- RPLP1 (ribosomal protein lateral stalk subunit P1): S104 down
- PTMA (prothymosin alpha): S2 down
- MYOF (myoferlin): S1915 down
- SRSF11 (serine and arginine rich splicing factor 11): S483 down
- PACS2 (phosphofurin acidic cluster sorting protein 2): S453 down
- MICAL3 (microtubule associated monooxygenase, calponin and LIM domain containing 3): S1649 down
- PLIN3 (perilipin 3): S241 down
- USP20 (ubiquitin specific peptidase 20): S413 down
- TFPT (TCF3 fusion partner): S249 down
- MICAL1 (microtubule associated monooxygenase, calponin and LIM domain containing 1): S617 down
- ARHGEF2 (Rho/Rac guanine nucleotide exchange factor 2): S645 down
- NEFM (neurofilament medium chain): S615 down; S628 down
- PARVA (parvin alpha): S8 down
- CDC42EP3 (CDC42 effector protein 3): S108 down
- CCNK (cyclin K): S324 down
- SULF2 (sulfatase 2): S838 down
- RSBN1 (round spermatid basic protein 1): S81 down
- KIF23 (kinesin family member 23): S902 down
- POLR2A (RNA polymerase II subunit A): T1885 down
- NUMBL (NUMB like endocytic adaptor protein): S224 down; S324 down
- NPHP4 (nephrocystin 4): S142 down
- TBC1D4 (TBC1 domain family member 4): S570 down
- PHF6 (PHD finger protein 6): S199 down
- PAGR1 (PAXIP1 associated glutamate rich protein 1): S237 down
- CFL1 (cofilin 1): S3 down
- KLC2 (kinesin light chain 2): S610 down
- NECTIN2 (nectin cell adhesion molecule 2): T459 down
- DMAP1 (DNA methyltransferase 1 associated protein 1): T445 down
- ACIN1 (apoptotic chromatin condensation inducer 1): S216 down
- CTTN (cortactin): T401 down
- A9Z1X7: S547 down
- TFAP4 (transcription factor AP-4): S124 down
- CHD4 (chromodomain helicase DNA binding protein 4): S1535 down
- IRF2BP2 (interferon regulatory factor 2 binding protein 2): S240 down
- LARP1 (La ribonucleoprotein 1, translational regulator): S165 down
- CDK11B (cyclin dependent kinase 11B): S65 down
- DHX16 (DEAH-box helicase 16): S160 down
- CDC42EP4 (CDC42 effector protein 4): S292 down
- ADD3 (adducin 3): S461 down
- TP53 (tumor protein p53): S392 down
- MVB12A (multivesicular body subunit 12A): S232 down
- SPICE1 (spindle and centriole associated protein 1): S764 down
- NUFIP2 (nuclear FMR1 interacting protein 2): S652 down
- ZNF592 (zinc finger protein 592): S322 down
- EIF5B (eukaryotic translation initiation factor 5B): S164 down
- MRE11 (MRE11 double strand break repair nuclease): S688 down; S689 down
- DYNC1H1 (dynein cytoplasmic 1 heavy chain 1): S4368 down
- WDHD1 (WD repeat and HMG-box DNA binding protein 1): S958 down
- ATRX (ATRX chromatin remodeler): S316 down
- CFL2 (cofilin 2): S3 down
- DNTTIP2 (deoxynucleotidyltransferase terminal interacting protein 2): S117 down
- KLC1 (kinesin light chain 1): S561 down
- SLAIN2 (SLAIN family member 2): S366 down
- ZC3HC1 (zinc finger C3HC-type containing 1): S395 down
- PRKCA (protein kinase C alpha): S226 down
- PHC3 (polyhomeotic homolog 3): S842 down

Proteins with sites that go both ways (8):
- PHLDB1 (pleckstrin homology like domain family B member 1): S563 up; S461 down
- CHAMP1 (chromosome alignment maintaining phosphoprotein 1): S476 down; S507 up
- AHNAK (AHNAK nucleoprotein): S93 down; S2580 up
- SRRM2 (serine/arginine repetitive matrix 2): S2132 up; S908 down; T903 down; T2289 down; S924 down
- MATR3 (matrin 3): S188 down; S598 up
- PAK2 (p21 (RAC1) activated kinase 2): S2 up; S141 down
- GIGYF2 (GRB10 interacting GYF protein 2): S236 down; S30 up; S160 down
- CEP170 (centrosomal protein 170): S838 up; S971 up; S359 down

Signature: CARFILZOMIB
